CPD001 PC3 24H-oxantel pamoate-10.0
Homo sapiens, Enrichr library LINCS L1000 Chem Pert

Set type: genes differentially expressed after treatment with a drug or compound
Resource: https://clue.io/

Up-regulated or higher (73):
AAK1, ABCC6, ABCC8, AKAP13, AOAH, APOA1, APOOL, ARF6, ARHGAP12, ASB4, BAG3, BRD3OS, CA14, CCDC86, CCND2, CCR1, CD80, CDK10, CFLAR, CHAC1, CHD5, COPS8, CPNE6, CTSB, CUL9,
CXCR4, CYP2A7P1, DBP, DIDO1, DNTTIP2, EIF4B, ELOC, ENSA, FERMT2, FRMPD1, FUBP1, FZR1, GABPB1, GNAI3, H2BC8, HAB1, HAVCR1, HMGA2, ID4, IFI44L, IGF2R, IL22RA1, IL27RA, IPO9, ITPR1,
KCNK15, KDM4A, KLF9, KRIT1, MARS1, MIA2, MOCS2, MPP3, MTCL1, NUDT21, PDE6G, PGAM1, PLEKHH3, RAD50, RPA2, SLC25A4, SPDL1, STX1A, TAPBPL, TM4SF1, TMCO1, TXNRD1, XK

Down-regulated or lower (31):
- ABCF3 (ATP binding cassette subfamily F member 3)
- AHSA1 (activator of HSP90 ATPase activity 1)
- AKR1C1 (aldo-keto reductase family 1 member C1)
- ARPP19 (cAMP regulated phosphoprotein 19)
- ASF1A (anti-silencing function 1A histone chaperone)
- ATP2B2 (ATPase plasma membrane Ca2+ transporting 2)
- ATP6V0A2 (ATPase H+ transporting V0 subunit a2)
- BEX4 (brain expressed X-linked 4)
- BNC2 (basonuclin zinc finger protein 2)
- CALM1 (calmodulin 1)
- CAT (catalase)
- CDC14B (cell division cycle 14B)
- CDK16 (cyclin dependent kinase 16)
- CHKA (choline kinase alpha)
- CIB2 (calcium and integrin binding family member 2)
- CLDN7 (claudin 7)
- CNTNAP1 (contactin associated protein 1)
- CYP2A6 (cytochrome P450 family 2 subfamily A member 6)
- DHRS2 (dehydrogenase/reductase 2)
- DNAL4 (dynein axonemal light chain 4)
- DPYD (dihydropyrimidine dehydrogenase)
- EGF (epidermal growth factor)
- EPHB2 (EPH receptor B2)
- FAM13A (family with sequence similarity 13 member A)
- FGA (fibrinogen alpha chain)
- FN1 (fibronectin 1)
- GINS1 (GINS complex subunit 1)
- NALF2 (NALCN channel auxiliary factor 2)
- PLEKHM1 (pleckstrin homology and RUN domain containing M1)
- QTGAL (queuosine-tRNA galactosyltransferase)
- ZMIZ1 (zinc finger MIZ-type containing 1)
